# BRD-K77214724

Organism: Homo sapiens
Source: Harmonizome dataset LINCS L1000 CMAP Chemical Perturbation Consensus Signatures
Set type: small molecule perturbation
Association: gene-small molecule associations by differential expression of gene following small molecule perturbation
Measurement: gene expression by L1000 assay

Increased expression (139):
- CYP2A6 (cytochrome P450 family 2 subfamily A member 6)
- SLC27A5 (solute carrier family 27 member 5)
- NFIX (nuclear factor I X)
- ANP32A (acidic nuclear phosphoprotein 32 family member A)
- DNPH1 (2'-deoxynucleoside 5'-phosphate N-hydrolase 1)
- GPSM3 (G protein signaling modulator 3)
- PSRC1 (proline and serine rich coiled-coil 1)
- TRMT112 (tRNA methyltransferase activator subunit 11-2)
- CYP1A2 (cytochrome P450 family 1 subfamily A member 2)
- RRAGA (Ras related GTP binding A)
- CD59 (CD59 molecule (CD59 blood group))
- LTF (lactotransferrin)
- LRP5 (LDL receptor related protein 5)
- PDE8B (phosphodiesterase 8B)
- PYCR1 (pyrroline-5-carboxylate reductase 1)
- ANKRD36 (ankyrin repeat domain 36)
- S100A4 (S100 calcium binding protein A4)
- OTUB1 (OTU deubiquitinase, ubiquitin aldehyde binding 1)
- PSMB6 (proteasome 20S subunit beta 6)
- HLA-DMB (major histocompatibility complex, class II, DM beta)
- INPPL1 (inositol polyphosphate phosphatase like 1)
- PEX19 (peroxisomal biogenesis factor 19)
- COX8A (cytochrome c oxidase subunit 8A)
- BRD3OS (BRD3 opposite strand)
- NIT1 (nitrilase 1)
- CAPN1 (calpain 1)
- SRRM1 (serine and arginine repetitive matrix 1)
- ALDH1L1 (aldehyde dehydrogenase 1 family member L1)
- RAD23A (RAD23 nucleotide excision repair protein A)
- TPD52L1 (TPD52 like 1)
- STEAP3 (STEAP3 metalloreductase)
- H1-6 (H1.6 linker histone, cluster member)
- SLC20A2 (solute carrier family 20 member 2)
- DPY19L2P2 (DPY19L2 pseudogene 2)
- HDAC2 (histone deacetylase 2)
- B4GALT1 (beta-1,4-galactosyltransferase 1)
- PTPN7 (protein tyrosine phosphatase non-receptor type 7)
- DHPS (deoxyhypusine synthase)
- STOML2 (stomatin like 2)
- COL7A1 (collagen type VII alpha 1 chain)
- TMEM231 (transmembrane protein 231)
- DLG3 (discs large MAGUK scaffold protein 3)
- BANF1 (barrier to autointegration nuclear assembly factor 1)
- SDR39U1 (short chain dehydrogenase/reductase family 39U member 1)
- AP1M2 (adaptor related protein complex 1 subunit mu 2)
- NAXD (NAD(P)HX dehydratase)
- KRT24 (keratin 24)
- APOBEC3C (apolipoprotein B mRNA editing enzyme catalytic subunit 3C)
- TMCO6 (transmembrane and coiled-coil domains 6)
- AKIP1 (A-kinase interacting protein 1)
- HDGF (heparin binding growth factor)
- ZHX3 (zinc fingers and homeoboxes 3)
- ACOT13 (acyl-CoA thioesterase 13)
- FAM114A1 (family with sequence similarity 114 member A1)
- PKD1 (polycystin 1, transient receptor potential channel interacting)
- NDRG2 (NDRG family member 2)
- TSPOAP1 (TSPO associated protein 1)
- HIGD2A (HIG1 hypoxia inducible domain family member 2A)
- HAMP (hepcidin antimicrobial peptide)
- MBD4 (methyl-CpG binding domain 4, DNA glycosylase)
- RYK (receptor like tyrosine kinase)
- DHX32 (DEAH-box helicase 32 (putative))
- SEC14L2 (SEC14 like lipid binding 2)
- MACROD1 (mono-ADP ribosylhydrolase 1)
- CYBRD1 (cytochrome b reductase 1)
- POLR1C (RNA polymerase I and III subunit C)
- RGL2 (ral guanine nucleotide dissociation stimulator like 2)
- GRHPR (glyoxylate and hydroxypyruvate reductase)
- EIPR1 (EARP complex and GARP complex interacting protein 1)
- CREB3 (cAMP responsive element binding protein 3)
- HMGN1 (high mobility group nucleosome binding domain 1)
- ID1 (inhibitor of DNA binding 1)
- PITX1 (paired like homeodomain 1)
- NECAP2 (NECAP endocytosis associated 2)
- UFC1 (ubiquitin-fold modifier conjugating enzyme 1)
- MAPKAP1 (MAPK associated protein 1)
- IL27RA (interleukin 27 receptor subunit alpha)
- IFT46 (intraflagellar transport 46)
- APOBEC3G (apolipoprotein B mRNA editing enzyme catalytic subunit 3G)
- GFAP (glial fibrillary acidic protein)
- SLC29A1 (solute carrier family 29 member 1 (Augustine blood group))
- RBFOX2 (RNA binding fox-1 homolog 2)
- RABEP1 (rabaptin, RAB GTPase binding effector protein 1)
- NXN (nucleoredoxin)
- TNC (tenascin C)
- CXXC4 (CXXC finger protein 4)
- PSMB5 (proteasome 20S subunit beta 5)
- ATP8B2 (ATPase phospholipid transporting 8B2)
- ARMCX4 (armadillo repeat containing X-linked 4)
- ARAP1 (ArfGAP with RhoGAP domain, ankyrin repeat and PH domain 1)
- RRAGB (Ras related GTP binding B)
- PRCP (prolylcarboxypeptidase)
- CLASP1 (cytoplasmic linker associated protein 1)
- ACTR1B (actin related protein 1B)
- FZD7 (frizzled class receptor 7)
- RPS6KA4 (ribosomal protein S6 kinase A4)
- CYP2A13 (cytochrome P450 family 2 subfamily A member 13)
- PPFIA4 (PPFI scaffold protein A4)
- PYGL (glycogen phosphorylase L)
- ASPH (aspartate beta-hydroxylase)
- ACKR5 (atypical chemokine receptor 5)
- SLC29A2 (solute carrier family 29 member 2)
- GGA2 (golgi associated, gamma adaptin ear containing, ARF binding protein 2)
- TNS2 (tensin 2)
- HOXB3 (homeobox B3)
- HIPK2 (homeodomain interacting protein kinase 2)
- CFAP298 (cilia and flagella associated protein 298)
- PTBP3 (polypyrimidine tract binding protein 3)
- ARNT2 (aryl hydrocarbon receptor nuclear translocator 2)
- ENTREP3 (endosomal transmembrane epsin interactor 3)
- CLNS1A (chloride nucleotide-sensitive channel 1A)
- NDUFS2 (NADH:ubiquinone oxidoreductase core subunit S2)
- PDK2 (pyruvate dehydrogenase kinase 2)
- SPEG (striated muscle enriched protein kinase)
- ILF3 (interleukin enhancer binding factor 3)
- TMEM248 (transmembrane protein 248)
- GSE1 (Gse1 coiled-coil protein)
- DLK2 (delta like non-canonical Notch ligand 2)
- GABRA6 (gamma-aminobutyric acid type A receptor subunit alpha6)
- RAB27A (RAB27A, member RAS oncogene family)
- CALR (calreticulin)
- SEC13 (SEC13 homolog, nuclear pore and COPII component)
- IL4R (interleukin 4 receptor)
- GTF2A2 (general transcription factor IIA subunit 2)
- RNF121 (ring finger protein 121)
- PTPRJ (protein tyrosine phosphatase receptor type J)
- PSMB4 (proteasome 20S subunit beta 4)
- RPS16 (ribosomal protein S16)
- NFE2L3 (NFE2 like bZIP transcription factor 3)
- IL33 (interleukin 33)
- REPIN1 (replication initiator 1)
- ATP4B (ATPase H+/K+ transporting subunit beta)
- C1RL (complement C1r subcomponent like)
- ACYP2 (acylphosphatase 2)
- NDUFB2 (NADH:ubiquinone oxidoreductase subunit B2)
- APOC1 (apolipoprotein C1)
- FTSJ1 (FtsJ RNA 2'-O-methyltransferase 1)
- PACRG (parkin coregulated)
- CLEC4M (C-type lectin domain family 4 member M)

Decreased expression (159):
FOXJ3 TMEM50A BIN3 NRIP1 SNRK SLC6A2 PPM1D SYT1 C5orf22 PTGER4 IL33R CRYBG1 RAP1B RDH14 TNFRSF10B SLC18A1 TSNAX ENTPD4 ORC6 NR4A1 KCNMB4 CNOT2 H3-3B UPK3A ZNF8
CMAS NAT8B GPATCH2 PSPC1 LPGAT1 JADE3 TRAIP BAG3 ELF4 BNIP3L DYNC1LI1 TXK ATF7IP2 EFNA1 HOXD1 EDNRB UGT2A3 ALDH1A2 PSMC3IP IFRD1 PIPOX RRAGC RAB21 CRYBG3 TNFSF13B
ZC3H14 LYPD1 PLEKHM1 SOX3 TSC22D2 JMJD6 KLF10 CSF3 BRAP SLC4A8 RYBP FEM1C SECISBP2 MOAP1 REEP4 ATF5 TDG RBM34 CHSY1 ASAH1 VPS35 FBXO21 BCAT2 SP2 FER
DAAM1 KHDRBS3 R3HCC1L RAB11FIP5 GREB1 PLCB1 JMJD1C METTL2B RALGAPA1 USP53 MCMBP ALOX15B USP32 IP6K2 GINS3 NUP58 CRLF3 TEX264 MAFB KLK12 IFI27 TNFAIP6 BCL10 ANXA13 PPM1A
ZNF143 SLC68A1 TAC1 ACE2 CNOT4 CLDN16 VGLL4 CDH5 ALLC NHS SGPL1 ARIH1 TM9SF3 FASTKD5 RND1 SNX4 GATA6 HSPA6 KCNMB3 CD93 ZNF211 PARPBP SLC30A1 CPSF6 NMNAT2
TMEM176B UPK3B RABGGTB CDH2 ZNF304 CDK17 IGF1 ARID4B DUSP8 ACTL7A L2HGDH GAREM1 CBLL1 TBK1 KDM3A PPEF1 SIRT1 HBEGF AKIRIN1 USP6NL MEF2A PCSK5 MX2 ATG3 MAFF
ZMPSTE24 RPS6KA3 SLC5A4 HSPBAP1 GIPC2 PELI1 DNAAF8 HSPA4L OCRL
